# CRCGN014_HEPG2_24H:I03

Organism: Homo sapiens
Source: Harmonizome dataset Carcinogenome Chemical Perturbation Carcinogenicity Signatures
Set type: small molecule perturbation
Association: gene-small molecule perturbation associations by differential expression of gene following small molecule perturbation
Measurement: gene expression by L1000 assay

4'-amino[1,1'-biphenyl]-4-ylamine 19.54 um perturbation at 24 h in HEPG2 (Carcinogenome)

Increased expression (25):
CXCL2, KLHL21, P4HTM, RRAGA, NOTCH1, RPP38, NUDT9, SFTPB, EPHA3, LCN2, ATP11B, ADGRE5, IKZF1, BPHL, ABCC5, CIAO3, HOXA10, CARMIL1, XPNPEP1, DCUN1D4, TIAM1, BAX, CHN1, CSTF3, SYF2

Decreased expression (31):
- PCNA (proliferating cell nuclear antigen)
- IARS2 (isoleucyl-tRNA synthetase 2, mitochondrial)
- LDHD (lactate dehydrogenase D)
- TM9SF3 (transmembrane 9 superfamily member 3)
- CCNB2 (cyclin B2)
- ITGB1BP1 (integrin subunit beta 1 binding protein 1)
- MRPS2 (mitochondrial ribosomal protein S2)
- HSD17B11 (hydroxysteroid 17-beta dehydrogenase 11)
- THAP11 (THAP domain containing 11)
- SLC7A5 (solute carrier family 7 member 5)
- PCCB (propionyl-CoA carboxylase subunit beta)
- CCDC86 (coiled-coil domain containing 86)
- COG7 (component of oligomeric golgi complex 7)
- PLK1 (polo like kinase 1)
- DSG2 (desmoglein 2)
- ST6GALNAC2 (ST6 N-acetylgalactosaminide alpha-2,6-sialyltransferase 2)
- RPIA (ribose 5-phosphate isomerase A)
- YTHDF1 (YTH N6-methyladenosine RNA binding protein F1)
- NGRN (neugrin, neurite outgrowth associated)
- EGF (epidermal growth factor)
- TLCD3A (TLC domain containing 3A)
- DPH2 (diphthamide biosynthesis 2)
- FGFR4 (fibroblast growth factor receptor 4)
- CCNH (cyclin H)
- SEMA3G (semaphorin 3G)
- EMC7 (ER membrane protein complex subunit 7)
- PPP2R5E (protein phosphatase 2 regulatory subunit B'epsilon)
- LEP (leptin)
- TARBP1 (tRNA guanosine 2 -O-methyltransferase TARBP1)
- PPP2R3C (protein phosphatase 2 regulatory subunit B''gamma)
- SOCS4 (suppressor of cytokine signaling 4)
